Organism: Homo sapiens
Source: Enrichr library LINCS L1000 Chem Pert Consensus Sigs
Set type: genes differentially expressed after treatment with a drug or compound
Resource: https://maayanlab.cloud/sigcom-lincs/#/Download

Up-regulated or higher (249):
ACAT2, ACTA2, ACTB, ACTG2, ACYP1, ADI1, AGPAT5, AGR2, ALDH1A1, ALDH1A2, ANPEP, ANXA1, ANXA2, ANXA6, AOC1, APOLD1, ARG2, ASPM, ATP10B, ATP5PD, AZGP1, BIRC5, C1QBP, CASP10, CBS,
CCNB1, CCNG2, CD38, CD40, CD44, CD55, CD9, CD93, CDC20, CDH1, CDH5, CENPX, CHIC2, CIAO2B, CIAO3, CLCA1, CLCA4, CLDN7, CLEC11A, CLIC3, CNN1, COL1A2, COL6A3, COTL1, COXFA4L2,
CPE, CREM, CRISPLD2, CRYBG1, CTSZ, CXCL12, CXCL2, CYB5A, DAP, DBI, DCXR, DDAH1, DENND1B, DHRS2, DIO1, DMBT1, DNAJB6, DNTT, DUOX2, DUSP1, ECM1, EEF1AKMT3, EHD3, ENC1, FABP1,
FABP6, FABP7, FBP1, FERMT1, FZD5, GABRP, GALNT12, GCAT, GINS2, GJA1, GNAI1, GPRC5A, GRK5, GSTA1, GSTP1, GSTT1, HACD3, HIRA, HK2, HLA-DQA1, HMGB2, HSBP1, HSPA2, IDH1, IFRD2,
IGFBP2, IGFBP5, IL10RB, IL1R2, IL33R, IL6, INHBA, INPP5F, ITM2C, JPT1, KRT13, KRT15, KRT18, KRT19, LGALS4, LIPG, LMNB1, LRRC32, LSM5, LSM7, MAD2L1, MAP7, METRN, MGP, MME,
MOK, MSH2, MSMB, MSRA, MT1E, MT1F, MUC1, MYH11, MYLK, MYO5C, NDC80, NDFIP1, NEK2, NELL2, NES, NHERF1, NID2, NOTCH1, NOX4, NPM3, NR1H3, NR2F1, NREP, NUSAP1, OAZ1,
OIP5, OLFM4, P3H2, PAGE4, PALLD, PAPSS2, PARM1, PBK, PCK2, PCLAF, PCNA, PCSK1, PDCD6, PDE4B, PDGFRA, PDIA4, PFKL, PGF, PHF10, PITPNC1, PLAAT4, PLGRKT, PLPP3, POLE2, POLG2,
PON3, POSTN, PPP1R3C, PQBP1, PRKCH, PRPF4, PRPSAP1, PRPSAP2, PRR15L, PSMA2, PSMB3, PSME2, PSPH, PTN, PTTG1, PXDN, RAB25, RANBP1, RFTN1, RHOBTB3, RMND1, RNF125, SELENOT, SEMA5A, SERHL2,
SERPINA1, SERPINA6, SFRP1, SH3YL1, SKP2, SLC17A3, SLC2A3, SLC4A4, SLC6A14, SLCO4A1, SMPDL3A, SNAPC1, SNRPD1, SORBS2, SORD, SPAG5, SPINK1, SPINT2, SPRR3, STAT3, STC1, STC2, SUV39H1, TAGLN, TAGLN2,
TCF21, TFF1, TFF3, TGIF1, TGM2, TMEM158, TMEM176A, TMEM176B, TMPRSS11E, TMPRSS2, TMSB15A, TP53I3, TPRKB, TRH, TRIB2, TRIP13, TXN, TYMS, U2AF1, UBA6, UGP2, UPP1, VAMP5, WNT5A

Down-regulated or lower (245):
DNAJA3, P2RY13, CD4, DNAJC12, KLK5, FST, CYTL1, IFI44L, TBC1D4, CD163, TNFSF10, PNMA2, CHL1, PCDH9, LPL, CST3, HMOX1, KLC1, PLIN1, ARAP2, COL4A5, METTL17, CHD7, BRD4, CD74,
NPR1, SELPLG, ZMYND8, TRPS1, CYBB, TUBA4A, IL2RB, PAN2, NINJ2, CYP1B1, CALM3, LTBP3, KLF10, ACSL1, TPP1, BMI1, NQO1, NFKBIE, CLU, DAPK1, IFI6, MAF, UBR4, AIF1, PDZD2,
PLEC, SEMA3C, ABCC4, PLXNC1, CLIC5, MEIS1, HSPA6, SOX9, CELF2, LAPTM4B, CD53, ADRB2, CPSF1, TLR7, ZSWIM8, DAXX, NSMF, OAS1, BMP4, DNAJC6, AKR1B1, ATP2B4, GNA15, TBC1D8, IFIT1,
CSF1R, SELENOP, TNFAIP8, IL7R, APOBEC3G, FYB1, F13A1, BHLHE41, PPP1R1A, ALOX5, AHNAK2, PRG2, UCHL1, HLA-DRB1, PLIN2, HMBOX1, ITPR3, DEFB1, KRT1, SNAP25, CST1, TUBB2A, ADH1B, ARHGEF12, UBAP2L,
ITGA2B, ABCC3, TNIK, SLIT2, HSPA1A, KRT10, CX3CR1, UBE4A, TAPBP, AKR1C2, CARMIL1, KLK8, XAF1, THAP12, SOSTDC1, GNAS, DNAJC1, RBP4, NPIPA1, AKR1C1, PRKCQ, JAG1, SLC20A1, NCDN, ME1,
ADIPOQ, TSC22D1, FOLR2, HSPA12A, PLK1, UCP2, FADS2, MSL1, COL4A6, OPTN, SPP1, BBX, RNASE1, SHC1, EREG, ABCA1, CLC, ITGAV, CIDEA, BAG6, TGFBR2, CYLD, S100A7, CCNL2, LRIG1,
NPC2, SERPINH1, TIMP3, HERC5, MIA, OSMR, IFIT2, CCR7, FLRT3, C3AR1, RGS1, DSC1, C3, AHR, RPL10, BRD2, LTB, MARCKS, C1QTNF3, COL2A1, DCLK1, CAP2, THBS1, CD2, PLEKHA4,
MICA, GOLGA8A, DHCR24, ADAM28, TLR4, GPC4, FGF13, TNFAIP3, ABCG1, FCGR2B, WASHC4, IL6R, PLAGL1, CPVL, EPHX1, LPAR1, TOB1, MAP7D1, SFN, CXCL14, KLK7, CYC1, S100A8, SORBS1, PLAAT3,
AKR1C3, ZBTB38, AMPD3, TIMP4, ENPP4, TOX3, MYO6, RGS20, AMIGO2, CHPT1, IGFBP1, CEBPA, HAL, P4HA1, CCND1, NVL, CLEC3B, WT1, SLPI, IKZF1, CFB, PFN2, EFHC1, AQP3, PUF60,
TWIST1, SLC25A14, PFKFB3, SV2C, NNMT, FABP4, TYRP1, FCGR2C, E2F2, RDX, KRT2, MMD, CD36, CSF2RB, LRRFIP1, NCKAP1, ST6GAL1, TPD52, CAPRIN2, TNFRSF10B

Set: Chrysin
